# CPC018 MCF7 6H-sirolimus-10.0

Organism: Homo sapiens
Source: Enrichr library LINCS L1000 Chem Pert
Set type: genes differentially expressed after treatment with a drug or compound
Resource: https://clue.io/

Up-regulated or higher (49):
- AAK1 (AP2 associated kinase 1)
- ABCB6 (ATP binding cassette subfamily B member 6 (LAN blood group))
- ADGRL4 (adhesion G protein-coupled receptor L4)
- AICDA (activation induced cytidine deaminase)
- ARID4A (AT-rich interaction domain 4A)
- ARL2BP (ARF like GTPase 2 binding protein)
- BET1 (Bet1 golgi vesicular membrane trafficking protein)
- BIRC2 (baculoviral IAP repeat containing 2)
- BTNL2 (butyrophilin like 2)
- C6orf62 (chromosome 6 open reading frame 62)
- CALY (calcyon neuron specific vesicular protein)
- CCDC81 (coiled-coil domain containing 81)
- CCHCR1 (coiled-coil alpha-helical rod protein 1)
- CCR3 (C-C motif chemokine receptor 3)
- CDKN1A (cyclin dependent kinase inhibitor 1A)
- CLCNKB (chloride voltage-gated channel Kb)
- CMAS (cytidine monophosphate N-acetylneuraminic acid synthetase)
- DCUN1D4 (defective in cullin neddylation 1 domain containing 4)
- DNAI2 (dynein axonemal intermediate chain 2)
- DSG2 (desmoglein 2)
- EDA (ectodysplasin A)
- ERG28 (ergosterol biosynthesis 28 homolog)
- FUBP1 (far upstream element binding protein 1)
- GABBR2 (gamma-aminobutyric acid type B receptor subunit 2)
- GNAI2 (G protein subunit alpha i2)
- GSDME (gasdermin E)
- GUF1 (GTP binding elongation factor GUF1)
- HDC (histidine decarboxylase)
- HMBS (hydroxymethylbilane synthase)
- HRH3 (histamine receptor H3)
- HSPG2 (heparan sulfate proteoglycan 2)
- ITGA8 (integrin subunit alpha 8)
- ITGB5 (integrin subunit beta 5)
- ITGB6 (integrin subunit beta 6)
- KBTBD2 (kelch repeat and BTB domain containing 2)
- LINC03124 (long independently transcribed non-coding RNA 3124)
- LOXL1 (lysyl oxidase like 1)
- NAXD (NAD(P)HX dehydratase)
- NR0B1 (nuclear receptor subfamily 0 group B member 1)
- NR0B2 (nuclear receptor subfamily 0 group B member 2)
- PATZ1 (POZ/BTB and AT hook containing zinc finger 1)
- PLEKHH3 (pleckstrin homology, MyTH4 and FERM domain containing H3)
- PTK2B (protein tyrosine kinase 2 beta)
- RAD50 (RAD50 double strand break repair protein)
- RECK (reversion inducing cysteine rich protein with kazal motifs)
- SMNDC1 (survival motor neuron domain containing 1)
- SZRD1 (SUZ RNA binding domain containing 1)
- TIPARP (TCDD inducible poly(ADP-ribose) polymerase)
- ZWINT (ZW10 interacting kinetochore protein)

Down-regulated or lower (26):
- AKR1B1 (aldo-keto reductase family 1 member B)
- ARHGAP11A (Rho GTPase activating protein 11A)
- ARHGAP33 (Rho GTPase activating protein 33)
- CD53 (CD53 molecule)
- COX7C (cytochrome c oxidase subunit 7C)
- DDR1 (discoidin domain receptor tyrosine kinase 1)
- EXT1 (exostosin glycosyltransferase 1)
- FKBP4 (FKBP prolyl isomerase 4)
- GATA3 (GATA binding protein 3)
- HFE (homeostatic iron regulator)
- IFT74 (intraflagellar transport 74)
- IKZF1 (IKAROS family zinc finger 1)
- KXD1 (KxDL motif containing 1)
- MAP4K5 (mitogen-activated protein kinase kinase kinase kinase 5)
- MTCL1 (microtubule crosslinking factor 1)
- NFKBIA (NFKB inhibitor alpha)
- PLPBP (pyridoxal phosphate binding protein)
- PNOC (prepronociceptin)
- PRPF18 (pre-mRNA processing factor 18)
- RFC2 (replication factor C subunit 2)
- SLC19A4P (solute carrier family 19 member 4, pseudogene)
- SLC27A3 (solute carrier family 27 member 3)
- TAPBPL (TAP binding protein like)
- TBC1D1 (TBC1 domain family member 1)
- TCF21 (transcription factor 21)
- ZSCAN12 (zinc finger and SCAN domain containing 12)
